Gene set: BRD-K42199095
Species: Homo sapiens
Database: Harmonizome dataset LINCS L1000 CMAP Chemical Perturbation Consensus Signatures
Set type: small molecule perturbation
Association: gene-small molecule associations by differential expression of gene following small molecule perturbation
Measurement: gene expression by L1000 assay

Increased expression (143):
- HOXA10 (homeobox A10)
- LBR (lamin B receptor)
- KIF18B (kinesin family member 18B)
- TMEM177 (transmembrane protein 177)
- MRM2 (mitochondrial rRNA methyltransferase 2)
- GALE (UDP-galactose-4-epimerase)
- SLC25A6 (solute carrier family 25 member 6)
- GEMIN4 (gem nuclear organelle associated protein 4)
- DNAJB12 (DnaJ heat shock protein family (Hsp40) member B12)
- UMPS (uridine monophosphate synthetase)
- KNOP1 (lysine rich nucleolar protein 1)
- INTS5 (integrator complex subunit 5)
- TMEM223 (transmembrane protein 223)
- POLR3K (RNA polymerase III subunit K)
- JADE2 (jade family PHD finger 2)
- SPDL1 (spindle apparatus coiled-coil protein 1)
- ZBED1 (zinc finger BED-type containing 1)
- XPA (XPA, DNA damage recognition and repair factor)
- TMED1 (transmembrane p24 trafficking protein 1)
- MKS1 (MKS transition zone complex subunit 1)
- ETV4 (ETS variant transcription factor 4)
- BARD1 (BRCA1 associated RING domain 1)
- RBMX (RNA binding motif protein X-linked)
- NIF3L1 (NGG1 interacting factor 3 like 1)
- CCNF (cyclin F)
- MYO19 (myosin XIX)
- ANP32B (acidic nuclear phosphoprotein 32 family member B)
- THOC5 (THO complex subunit 5)
- IL12B (interleukin 12B)
- ZBTB20 (zinc finger and BTB domain containing 20)
- ZNF544 (zinc finger protein 544)
- PON2 (paraoxonase 2)
- THG1L (tRNA-histidine guanylyltransferase 1 like)
- APEX1 (apurinic/apyrimidinic endodeoxyribonuclease 1)
- ZNF692 (zinc finger protein 692)
- KLHL22 (kelch like family member 22)
- THAP7 (THAP domain containing 7)
- MRM1 (mitochondrial rRNA methyltransferase 1)
- MCM7 (minichromosome maintenance complex component 7)
- PGAP2 (post-GPI attachment to proteins 2)
- DTYMK (deoxythymidylate kinase)
- GEMIN6 (gem nuclear organelle associated protein 6)
- ULK2 (unc-51 like autophagy activating kinase 2)
- DNMT3L (DNA methyltransferase 3 like)
- ZFP64 (ZFP64 zinc finger protein)
- ALPI (alkaline phosphatase, intestinal)
- TFAP4 (transcription factor AP-4)
- CSTF1 (cleavage stimulation factor subunit 1)
- CBX3 (chromobox 3)
- WARS2 (tryptophanyl tRNA synthetase 2, mitochondrial)
- XYLT2 (xylosyltransferase 2)
- H2AC8 (H2A clustered histone 8)
- TGFBRAP1 (transforming growth factor beta receptor associated protein 1)
- MUS81 (MUS81 structure-specific endonuclease subunit)
- SNUPN (snurportin 1)
- PPP1R26 (protein phosphatase 1 regulatory subunit 26)
- EPN3 (epsin 3)
- MRPS14 (mitochondrial ribosomal protein S14)
- POLA2 (DNA polymerase alpha 2, accessory subunit)
- PALB2 (partner and localizer of BRCA2)
- ZNF613 (zinc finger protein 613)
- KCNJ10 (potassium inwardly rectifying channel subfamily J member 10)
- AURKB (aurora kinase B)
- TRIP13 (thyroid hormone receptor interactor 13)
- CDC14B (cell division cycle 14B)
- TMEM186 (transmembrane protein 186)
- MTCH2 (mitochondrial carrier 2)
- KIF24 (kinesin family member 24)
- HAVCR1 (hepatitis A virus cellular receptor 1)
- HNRNPD (heterogeneous nuclear ribonucleoprotein D)
- LSM2 (LSM2 homolog, U6 small nuclear RNA and mRNA degradation associated)
- DNPH1 (2'-deoxynucleoside 5'-phosphate N-hydrolase 1)
- KIFC1 (kinesin family member C1)
- ZBTB14 (zinc finger and BTB domain containing 14)
- GPR171 (G protein-coupled receptor 171)
- PARP2 (poly(ADP-ribose) polymerase 2)
- LCMT2 (leucine carboxyl methyltransferase 2)
- BOLA1 (bolA family member 1)
- CCDC57 (coiled-coil domain containing 57)
- IFNW1 (interferon omega 1)
- HOXD9 (homeobox D9)
- CHD1L (chromodomain helicase DNA binding protein 1 like)
- RGS12 (regulator of G protein signaling 12)
- NOTCH2 (notch receptor 2)
- NME6 (NME/NM23 nucleoside diphosphate kinase 6)
- SMAD3 (SMAD family member 3)
- METTL1 (methyltransferase 1, tRNA methylguanosine)
- TXNRD3 (thioredoxin reductase 3)
- ZMYM1 (zinc finger MYM-type containing 1)
- MRPL46 (mitochondrial ribosomal protein L46)
- AP4M1 (adaptor related protein complex 4 subunit mu 1)
- CTDSP1 (CTD small phosphatase 1)
- DCLRE1A (DNA cross-link repair 1A)
- B9D1 (B9 domain containing 1)
- PRR11 (proline rich 11)
- MPZL2 (myelin protein zero like 2)
- HOXA11 (homeobox A11)
- MCRS1 (microspherule protein 1)
- POLM (DNA polymerase mu)
- PARP3 (poly(ADP-ribose) polymerase family member 3)
- IPO9 (importin 9)
- NSMAF (neutral sphingomyelinase activation associated factor)
- MZT2A (mitotic spindle organizing protein 2A)
- IRF2 (interferon regulatory factor 2)
- SMAD6 (SMAD family member 6)
- COMT (catechol-O-methyltransferase)
- PLEKHG3 (pleckstrin homology and RhoGEF domain containing G3)
- GTSE1 (G2 and S-phase expressed 1)
- NDUFS6 (NADH:ubiquinone oxidoreductase subunit S6)
- ABHD11 (abhydrolase domain containing 11)
- PTPN18 (protein tyrosine phosphatase non-receptor type 18)
- WWC1 (WW and C2 domain containing 1)
- GTPBP8 (GTP binding protein 8)
- TARS2 (threonyl-tRNA synthetase 2, mitochondrial)
- LGSN (lengsin, lens protein with glutamine synthetase domain)
- OXLD1 (oxidoreductase like domain containing 1)
- ROR2 (ROR family WNT receptor 2)
- UNKL (unk like zinc finger)
- MRPL28 (mitochondrial ribosomal protein L28)
- PAXIP1 (PAX interacting protein 1)
- CDH9 (cadherin 9)
- NDE1 (nudE neurodevelopment protein 1)
- UBE2C (ubiquitin conjugating enzyme E2 C)
- PDGFC (platelet derived growth factor C)
- MTCL2 (microtubule crosslinking factor 2)
- TOE1 (target of EGR1, exonuclease)
- AKAP10 (A-kinase anchoring protein 10)
- TUBGCP3 (tubulin gamma complex component 3)
- CDH10 (cadherin 10)
- NR2F6 (nuclear receptor subfamily 2 group F member 6)
- POMZP3 (POM121 and ZP3 fusion)
- TRIM14 (tripartite motif containing 14)
- MRTO4 (MRT4 homolog, ribosome maturation factor)
- EVA1B (eva-1 homolog B)
- KIF13A (kinesin family member 13A)
- NCKIPSD (NCK interacting protein with SH3 domain)
- PEX10 (peroxisomal biogenesis factor 10)
- FASTKD4 (FASTK mitochondrial RNA regulator 4)
- TMEM185B (transmembrane protein 185B)
- AIMP2 (aminoacyl tRNA synthetase complex interacting multifunctional protein 2)
- MSL1 (MSL complex subunit 1)
- KLF3-AS1 (KLF3 antisense RNA 1)
- KLF5 (KLF transcription factor 5)

Decreased expression (161):
BAG3, DNAJB1, HSPA6, DNAJB4, DNAJB6, HSPA5, HSPH1, XBP1, NFIL3, CHORDC1, DDIT4, KRT75, ARMCX3, YPEL5, JMJD6, HSPA4L, ASNS, CACYBP, HSP90B1, KLHL21, HERPUD1, DNAJB9, PPP1R15A, SEL1L, ATP2A2,
AHSA1, P4HA2, OPTN, RGS16, TSC22D3, VPS8, SERP1, MAP1LC3B, AGTPBP1, NKRF, CYB5R1, ISCU, CLK3, SPAG9, NDEL1, TSPAN7, PAPSS2, TTC3, RGS2, SCPEP1, HYOU1, CTH, NFE2L1, SERINC1, ZFP36,
ELMO1, HAND1, TIPARP, MAP1A, RSRC2, HBP1, HDAC5, ATF3, STX1A, DNAJC6, SEC31A, RNMT, DNAJA1, TNFAIP3, NR4A3, GOT1, DMPK, NTRK1, NGFR, EIF2AK3, EGF, RSU1, CREG1, IFRD1, PPME1,
PLA2G4C, PPP2CA, TSPYL2, CCDC28A, HAS1, NEFM, IKZF5, KIAA0513, SLC39A14, ZNF473, DDR2, STIP1, SEPTIN6, TRIB1, UBB, MEF2A, MARK4, ABCA8, FAM53C, PINLYP, COPB2, CEMIP2, SLC7A5, PAMR1, NEU1,
EPRS1, DHCR7, ARF1, DNAJC3, SARAF, ALDH2, NXF1, ARMCX1, OAZ1, SLC2A3, HSPE1, CRABP1, RIOK3, GEM, SPSB1, TBC1D4, STAM, GFPT1, MCFD2, CYLD, OSER1, SH3BP5, PIGA, SH3BGR, RNF10,
BNIP3L, CHGA, LIN37, DYRK3, RNF11, TMED5, NOL3, TSC1, NUPR1, HSP90AA1, CLCNKB, WDR47, PDIA4, MLLT11, LY9, PRSS12, SERPINI1, HBEGF, CRELD1, ERP44, ALDH6A1, SLC19A2, MIR22HG, TIMP3, TNFSF9,
UBE2B, SNAI1, PPP2R5B, SOCS1, HMGCR, ITGAV, RCAN1, PJA2, CAMK2B, HIPK1, CTR9
